Silenced gene: ERG28
Species: Homo sapiens
Database: CM4AI KOLF21J CRISPRi Gene Perturbation Atlas, Harmonizome

Up-regulated genes (254):
LGALS12, SPINK7, CXorf49C, IL31RA, SUGP1, PRR23C, KISS1, LEO1, PCDHGC5, DDC, ZSCAN4, AZGP1, ASIC3, OR52N4, MDFIC2, RBP4, CALML6, TAGAP, ALKBH4, PFN4, ZPBP, CCNO, NOD2, TMEM191B, MLLT1,
PCDHB1, PPP1R3G, COX18, FOXF1, FDPS, MYL4, CLEC18B, TMEM132D, KLRK1, BSND, NCCRP1, PADI1, MAP3K6, TMEM272, SLC6A2, INSRR, TMEM255A, H3C13, FIS1, PHTF1, WFDC1, ING1, CYSRT1, MYH15, TUBA4B,
SNX2, AKR7A3, CLEC4G, RTN4, HNF4G, IRGM, SCGB1A1, ANKRD24, LPO, AMIGO3, CD8B, OR2B6, PGR, ECM1, ADGRD1, FABP3, UTS2R, APBB1IP, DUSP29, CDYL2, PDE6G, H1-6, ZNF367, RAB7B, HSPB6,
PTH1R, DYNLT4, AMH, ADAM2, CACNG1, RAD54L, TAF7L, MGST1, MINDY4B, SPATA22, PARP3, INHBC, SLC2A2, NPAS2, UGT2B17, TSGA13, SYT1, OXGR1, FMO1, SYTL4, PAPOLB, CCNB2, PDILT, EPHX4, TIMP1,
HMGCS1, TMC8, MCPH1, C17orf78, R3HDML, DNAH2, ELOC, PHF11, FCGR3A, CTAGE9, PHKB, DCST1, NPFF, DRC5, PVRIG, KCNH3, SPI1, PRR4, ANXA13, SMIM17, NRBF2, GOLGA8R, ZNF843, TNNI1, ACTL8,
GPR83, ART4, SMC5, MEIS1, TCTN2, IL12A, LOC124909439, PDC, CYP51A1, LOC122539214, NAA11, AP3B2, KIF16B, PTGDR2, IL1RN, NR5A1, NBPF8, EBP, CD22, GPR55, GUCY1A1, ACSS2, EMCN, ADGRF5, TAS2R1,
BTG4, LY96, TRPM2, ISLR2, CLCN6, SMIM40, CYP2R1, MMD2, CCDC157, HSD17B12, SFRP2, NFAM1, ZNF20, ACAT2, TGM3, PRDM16, TMEM86B, CALHM4, MYCT1, RNF183, TLX2, SAMD5, IZUMO3, IFI27L2, ZNF300,
TM7SF2, CCDC87, CFAP45, KHDC1L, ACP4, PADI6, TMEM82, FDFT1, CD226, RASAL3, H4C15, UCN, HEATR9, NUTF2, SPATA31H1, CTXN2, P4HA2, DUSP11, LBR, ANKZF1, FGFBP1, BROX, KPNA4, GJA10, POU4F1,
ITK, ADAMTS5, RRAS2, KIF19, KCNE1, LRPAP1, CATSPERZ, ZNF816, ICAM2, CNGB1, IRX3, LRRC36, MSC, SPINK8, SLC6A9, SLC38A8, MUC22, KCNJ5, FAM186B, MRI1, DCAF12, MISP, AMER2, PLD1, TKTL1,
TMEM212, CYC1, PKIB, PNLIPRP1, TMEM235, GCM1, OAS3, NFE2, TOM1L1, COQ10A, TFCP2, TNFSF9, KLF2, POTEI, DEFB131A, CTSF, AMER3, KNG1, THSD8, MVD, GPR137C, AP5M1, PCDHGB4, RSPO3, MSGN1,
PECAM1, PTP4A1, LOC124905976, OPRM1
